GSE245270 1 V 4 ISOPROTERENOL HUMAN
Homo sapiens, Enrichr library RummaGEO DrugPerturbations 2025

Study: GSE245270
Set type: genes differentially expressed after treatment with a drug or compound
Resource: https://rummageo.com/

Up-regulated or higher (1251):
A4GNT, ABCA3, ABHD2, ABHD8, ABL1, ABLIM1, ACAA1, ACACB, ACAD11, ACCS, ACIN1, ACSS3, ACTN4, ACTR1B, ACY3, ACYP2, ADD3, ADGRG6, ADPRH, AGPAT3, AGRN, AHNAK, AHSG, AIF1L, AJM1,
AK8, AKAP13, AKAP3, AKAP8L, AKR1C3, AKT1S1, ALAD, ALCAM, ALDH16A1, ALG11, ALPK1, AMDHD2, AMH, AMMECR1, AMOTL1, AMY2B, ANAPC2, ANK1, ANK3, ANKFN1, ANKFY1, ANKLE2, ANKRD1, ANKRD52, ANO8,
ANXA1, ANXA2, ANXA2R, AP1B1, AP2A1, AP2M1, AP3D1, AP3M2, AP5Z1, APBB3, APLP1, APOBEC3B, APP, ARFGAP2, ARHGAP1, ARHGAP33, ARHGAP40, ARHGEF1, ARHGEF16, ARHGEF17, ARHGEF18, ARHGEF2, ARHGEF7, ARMCX1, ARMCX2,
ARMCX4, ARPIN-AP3S2, ARRDC3, ARSJ, ARVCF, ASB6, ASCC2, ASPM, ASTL, ATG2A, ATL3, ATP2B4, ATP2C1, ATP5PO, ATP6V0D1, ATP6V1B2, ATRX, ATXN7L3B, B2M, BAD, BAG3, BAG6, BAHD1, BAIAP2L2, BAZ2A,
BBLN, BBS1, BBX, BCHE, BCL11B, BCL9L, BDNF, BECN1, BICD2, BLOC1S2, BMF, BMP1, BORA, BRCA2, BRD1, BRD2, BRD8, BST2, BTBD10, BTBD7, BUB1B, C10orf143, C14orf132, C1D, C1orf35,
C21orf91, C2CD3, C2CD5, C2orf68, C4A, C4orf33, C4orf54, C5, C6orf62, C9orf78, CACNA2D1, CACNG8, CALCOCO1, CALHM5, CALM3, CAMTA2, CAPN1, CAPN10, CAPN6, CAPRIN1, CARD11, CASP2, CASP3, CAV1, CAVIN1,
CBX5, CBX7, CC2D2A, CCDC142, CCDC183, CCDC186, CCDC34, CCDC80, CCDC82, CCDC89, CCDC90B, CCDC92, CCDC93, CCNE2, CCNG2, CCNL2, CCNT2, CCS, CD109, CD44, CD59, CD63, CDC20, CDCA5, CDCA8,
CDH13, CDH24, CDH8, CDK19, CDK2, CDK5RAP2, CDK9, CDKN2A, CDKN2B, CDKN2C, CDO1, CDPF1, CENPA, CENPF, CENPP, CENPT, CEP97, CERCAM, CFAP410, CFAP70, CFH, CFLAR, CGREF1, CHERP, CHFR,
CHIC1, CHRM3, CIC, CIDEB, CIP2A, CIZ1, CKAP2, CLBA1, CLCN4, CLCN7, CLMP, CLSTN1, CLU, CMTR2, CNKSR3, CNOT12, CNTRL, COA5, COL18A1, COL3A1, COL4A2, COL4A4, COL4A5, COL5A1, COL5A3,
COMMD9, COQ5, COQ8B, CORO1B, COX7B, COX8A, CPE, CPNE5, CPSF7, CREBZF, CRK, CRKL, CROCC, CRTC1, CRTC3, CRYBG3, CRYZL1, CSNK1E, CSRP1, CSTF3, CSTPP1, CTDSP2, CTNND1, CTSD, CUBN,
CUL7, CWC15, CXCR4, CYB5R1, CYB5R3, CYP4F12, DAB2IP, DAGLB, DCAF12L2, DCAF15, DCBLD2, DCHS2, DCT, DDAH2, DDIT4, DDR2, DDX17, DDX39B, DDX49, DENND2B, DGKA, DGKZ, DHCR24, DHDDS, DHRS2,
DIAPH3, DIRAS2, DMKN, DMRT2, DMRTA1, DMWD, DNAJC13, DNAJC30, DNAJC4, DNASE1L2, DNER, DNMBP, DOP1A, DPF2, DPH7, DPP3, DPY19L4, DPYD, DPYSL2, DRP2, DSCAM, DSEL, DSPP, DUSP18, DYRK1A,
DYRK1B, DZIP3, E2F7, E4F1, EDC4, EDIL3, EED, EEF1AKMT2, EEIG1, EFCAB7, EGFR, EGLN2, EHD1, EHMT1, EIF1AD, EIF4EBP2, ELAPOR2, ELFN2, ELMOD3, ELOF1, EMC10, EME2, ENKD1, ENTPD4, EPHA10,
EPHA6, EPHB1, EPHB4, EPHB6, EPN1, ERAP2, ERCC5, ERCC6L, ERMAP, ERRFI1, ESAM, ESRRB, ESYT1, EXD3, EXOC1, EXOC3, EXOSC2, EXOSC8, EXT2, EYA3, EZH2, FADS2, FADS6, FAM110A, FAM111A,
FAM111B, FAM120A, FAM120AOS, FAM168A, FAM219B, FAM32A, FAN1, FANCC, FANCF, FANCM, FAT4, FAXDC2, FBXO5, FBXW2, FBXW5, FCER1G, FCHSD1, FGF13, FHIP1B, FIBP, FIGNL1, FKTN, FLRT2, FNBP1, FNBP1L,
FOLH1, FOXO1, FOXO3, FOXP2, FPGS, FRMD6, FRMD8, FTH1, FUBP3, FURIN, FZD6, FZR1, G2E3, GABRA3, GABRB1, GAK, GALC, GALNT5, GALT, GANAB, GART, GATD3, GBP2, GCA, GCAT,
GDNF, GDPD5, GET1, GFRA2, GIGYF1, GJB3, GLB1L2, GLDN, GLE1, GNAI2, GOLGA1, GOLGA2, GOLPH3L, GPALPP1, GPC6, GPM6A, GPNMB, GPR107, GPR137, GPX3, GRIPAP1, GRK2, GRM5, GRN, GSN,
GSPT2, GSTT2B, GTF2F1, GTF2IRD2B, GTF3C4, GTF3C5, GUCD1, GYS1, H1-0, H1-2, H2AC11, H2AC19, H2AC25, H2AC6, H2AJ, H2AX, H2BC11, H2BC12, H2BC21, H2BC4, H2BC5, H3-7, H3C13, H3C7, H4C15,
HBP1, HCN2, HCN3, HDAC6, HDAC9, HEATR5B, HECTD3, HERC4, HJURP, HMG20B, HMGB2, HMGCL, HMGN5, HNRNPUL2, HP1BP3, HPS1, HPS4, HPSE, HSD17B10, HSD17B4, HTATIP2, HTR2C, ICA1, IER5, IFFO1,
IFI16, IFI44, IFT122, IFT80, IGF1R, IGFBP5, IKZF2, IKZF3, IKZF4, IL15, IL17RC, ILDR2, INCENP, INPP5E, INPP5J, INPP5K, INSL3, INTS1, INTS5, IP6K1, IPPK, IQGAP1, IQGAP3, IRF2, ITGA1,
ITGA3, ITGA5, ITGA7, ITGAV, ITM2B, ITM2C, JADE2, JAK1, JMJD1C, KANK2, KAT5, KAT6B, KBTBD6, KCTD21, KDM2A, KDM3B, KDM4B, KDM5B, KHDC4, KIF18A, KIF18B, KIF2C, KIF4A, KIF7, KIFC1,
KLC4, KLF5, KLHDC4, KLHL25, KMT2B, KMT2E, KMT5B, KREMEN2, KRT17, KRT7, KRT8, KRTAP21-2, L1CAM, LAMA4, LAMB3, LANCL2, LASP1, LAX1, LDB2, LEPROT, LGALS1, LGALS3, LGALS7B, LGR5, LIMK2,
LIN37, LMAN2, LMBR1, LMF2, LMNA, LMNB1, LMTK3, LOX, LOXL2, LRATD2, LRCH2, LRCH4, LRFN4, LRIG2, LRP5, LRRC7, LRRK1, LRRN1, LRSAM1, LSR, LTBP3, LTK, LYPD1, MACROD1, MACROD2,
MADD, MAGI1, MAL2, MAN1B1, MAN2A2, MANEAL, MAOA, MAP2K7, MAP3K11, MAP3K6, MAP4, MAP4K2, MAP6, MAP7D1, MAPK1, MAPK8IP3, MAPKAP1, MARCHF6, MARCKS, MAVS, MBD6, MC4R, MCOLN1, MCTP2, MED12,
MED15, MED16, MED22, MED25, MED4, MED7, MEGF6, MEGF8, MEGF9, MEIS3, MEN1, METAP1, METAP2, MEX3B, MFGE8, MGRN1, MICA, MICAL3, MICALL2, MICB, MIDN, MIGA2, MINK1, MIS18A, MKI67,
MLLT1, MLLT11, MLXIP, MMAB, MMP12, MMP16, MMS19, MN1, MOSPD3, MOV10, MPHOSPH8, MRNIP, MROH1, MRPL49, MRPL50, MRPS6, MRTFA, MSANTD4, MSL2, MSMO1, MT1X, MT2A, MTA2, MTG1, MTMR3,
MVK, MXD4, MYH9, MYL6, MYLK, MYO1E, MYO9B, MZT1, NAA40, NAALAD2, NAALADL2, NACC2, NADSYN1, NALCN, NAPEPLD, NAPSA, NBPF3, NCAM1, NCAPG2, NCKAP5L, NCSTN, NDOR1, NDUFB5, NDUFS8, NDUFV1,
NEFL, NEK1, NEK11, NELFB, NEU3, NFATC4, NFIB, NHLRC3, NIBAN2, NID1, NIT2, NLRP4, NNT, NOSIP, NOTCH1, NOTCH2, NOXA1, NPDC1, NPHP3, NPIPA8, NPNT, NR2F2, NR3C2, NRG1, NRN1,
NSMF, NUCB1, NUCKS1, NUDT14, NUDT15, NUMA1, NUP210, NUP214, NUSAP1, NUTM2B, NXPE3, OAS3, OCIAD2, OGA, OIT3, ONECUT3, OPTN, OR2B6, OS9, OSBP, OSBPL7, OSMR, P4HTM, PABPC4, PACS1,
PAH, PAN3, PARD3B, PARP14, PATZ1, PAX6, PAX7, PAXBP1, PBLD, PBX1, PBX3, PBXIP1, PCDH10, PCDH18, PCDH20, PCDHA10, PCDHA3, PCDHB11, PCDHB2, PCDHGA11, PCDHGB2, PCF11, PCNX2, PCNX3, PCSK7,
PDCD1, PDCD10, PDE11A, PDGFB, PDGFD, PDLIM7, PDPK1, PDXK, PER3, PFKL, PGA5, PGAP1, PGPEP1, PGR, PHF13, PHF19, PHF2, PIBF1, PIEZO1, PIK3IP1, PIK3R3, PIK3R4, PKD1, PKN3, PLA2G6,
PLCB3, PLD3, PLEKHB1, PLEKHG4, PLEKHG4B, PLIN3, PLP2, PLS3, PLSCR4, PLTP, PLXNB2, PM20D1, PMFBP1, PNKD, PNKP, PNMA2, PNMA8A, POFUT2, POGLUT3, POLA2, POLD1, POLGARF, POLR1A, POLR2A, POLR2J3,
POMP, POMT2, POU3F2, PPFIA1, PPIP5K1, PPP1R13B, PPP1R18, PPP1R26, PPP2R2D, PPP4R3B, PPP6C, PPP6R2, PRC1, PRDM10, PRKAB2, PRKCA, PRKCI, PRKCSH, PRKD2, PRKG2, PROC, PROS1, PRPF3, PRR12, PRR16,
PRR36, PRRC2A, PRRC2B, PRRT3, PRUNE2, PSD4, PSMB7, PSMB8, PSMC3, PSMD2, PSPC1, PTCH1, PTCHD1, PTGES2, PTPRA, PTPRK, PTTG1IP, PURB, PWWP3B, PYGO2, PYM1, QNG1, RAB14, RAB17, RAB1B,
RAB43, RAB5B, RABGAP1, RABL6, RAC2, RAD54L, RAD9A, RADX, RAG1, RALGDS, RANBP10, RAPGEF1, RASA4, RB1, RBCK1, RBM15, RBM4, RBM42, RBM4B, RBM5, RBMS2, RCBTB1, RDX, REEP3, RELA,
RELCH, RERE, REV3L, RFPL4A, RFPL4AL1, RHBDD3, RHOD, RHOXF1, RNASEH2C, RNASEL, RNF103-CHMP3, RNF112, RNF122, RNF185, RNF20, RNF208, RNF215, RNF216, RNF5, RNPC3, ROGDI, RORB, RPS6KB2, RRAGC, RRP1B,
RSAD2, RSPH3, RSRP1, RTN1, RTN3, RXRB, RYK, S100A10, SAAL1, SAFB2, SAMD9, SARNP, SART1, SART3, SBF1, SBNO2, SCAF1, SCLT1, SCN9A, SCNN1B, SCYL1, SDC2, SDK1, SEC11A, SEC16A,
SEC31B, SEMA3C, SEMA4B, SENP7, SENP8, SERPINB2, SERPINE1, SERPINH1, SESN3, SET, SETD1B, SETD7, SETX, SF3A2, SF3B2, SFI1, SFTPA2, SFXN3, SGPL1, SH3GLB2, SH3PXD2A, SHC1, SHKBP1, SIN3B, SIPA1,
SKI, SKIC2, SLC12A6, SLC16A7, SLC17A8, SLC19A1, SLC25A24, SLC27A3, SLC2A10, SLC2A11, SLC35D2, SLC38A4, SLC39A13, SLC44A2, SLC44A5, SLC5A3, SLC67A1, SLC71A2, SLF2, SLFN5, SLIT2, SLITRK5, SLITRK6, SLX4IP, SMARCA4,
SMARCC2, SMC4, SMG5, SMPD1, SMTN, SNAPC2, SNAPC4, SNRNP70, SNX29, SNX7, SNX8, SON, SOX11, SOX12, SOX2, SOX3, SP100, SPACA6, SPANXN1, SPANXN3, SPANXN4, SPARC, SPART, SPG7, SPIN2B,
SPTAN1, SPTBN1, SREBF2, SRPK2, SRPX2, SRRD, SSNA1, SSPN, STAT2, STAT6, STK38, STMN1, STOM, STOML1, STPG3, STXBP2, STYXL1, SUCLA2, SUFU, SUGP1, SUGP2, SUMF2, SUMO2, SUN1, SUN2,
SUPT20H, SURF1, SURF6, SVEP1, SVIP, SWI5, SYMPK, SYNM, SYT10, SYT12, SYTL4, SYVN1, TAC4, TACC3, TAF1, TAF1C, TAF7, TAF9B, TANK, TAS2R43, TBC1D10A, TBC1D13, TBC1D17, TBC1D23, TBC1D2B,
TBC1D5, TBC1D9B, TCAF1, TCF15, TCF19, TCF25, TCF7L2, TEAD1, TECPR1, TEDC1, TENM3, TEP1, TEPSIN, TES, TEX10, TFAP2A, TFG, TFIP11, TGFB1, TGFB1I1, TGOLN2, THAP12, THBS3, THRAP3, TICRR,
TIMELESS, TK2, TLL1, TM4SF1, TMEFF2, TMEM126B, TMEM203, TMEM245, TMEM273, TMEM42, TMEM45A, TMEM94, TMSB15B, TMSB4X, TNMD, TNPO2, TNRC18, TNS2, TNS3, TOR1A, TOR1AIP1, TOR1B, TOR4A, TOX3, TOX4,
TP53BP1, TP73, TPBG, TPM2, TPPP, TPRG1L, TPT1, TRAF6, TRAPPC14, TRAPPC5, TRIM44, TRIM52, TRIM56, TRPC6, TRPT1, TSC1, TSC2, TSC22D1, TSC22D3, TSC22D4, TSGA10, TSNAXIP1, TSR2, TTC23, TTC28,
TTC33, TTF1, TTLL10, TUBA1A, TUBB4B, TUBGCP2, TUBGCP6, TUG1, TUT1, TXN2, TXNIP, TYK2, UBAP2, UBC, UBE2A, UBR7, UBXN1, UBXN6, UCK1, UCP2, UHRF1, ULK1, ULK3, UNC119B, UNC45A,
UNC93B1, UPF1, UPF3B, URM1, USB1, USP19, USP20, USP4, VAT1L, VCL, VGLL3, VIM, VOPP1, VPS26B, VPS26C, VPS36, VPS41, VPS45, VPS52, VPS72, VPS9D1, VSX2, VWA5A, WASF2, WBP1L,
WDR6, WDR76, WDR90, WEE1, WIZ, WLS, XAB2, XKR9, XRCC1, XYLT1, YAP1, YBX1, YEATS2, YJEFN3, YPEL1, YWHAH, ZBTB26, ZBTB3, ZBTB34, ZBTB38, ZBTB39, ZBTB43, ZBTB45, ZC3H10, ZC3H11B,
ZC3H13, ZCCHC3, ZDHHC12, ZER1, ZFAND2B, ZFP37, ZFP62, ZFPM1, ZFYVE1, ZFYVE19, ZKSCAN1, ZKSCAN4, ZMAT1, ZMYM2, ZMYM3, ZMYND19, ZNF112, ZNF141, ZNF181, ZNF189, ZNF302, ZNF319, ZNF367, ZNF436, ZNF444,
ZNF445, ZNF462, ZNF500, ZNF512, ZNF525, ZNF552, ZNF563, ZNF574, ZNF594, ZNF608, ZNF616, ZNF638, ZNF681, ZNF687, ZNF703, ZNF746, ZNF778, ZNF780A, ZNF804A, ZNF81, ZNF862, ZSCAN22, ZSCAN26, ZSWIM8, ZXDA,
ZYX

Down-regulated or lower (1810):
AARSD1, AATF, ABCB10, ABCC1, ABCC4, ABCD1, ABCG1, ABHD17C, ABLIM2, ABRACL, ABT1, ACAA2, ACACA, ACADSB, ACBD5, ACKR4, ACOT2, ACOT9, ACSL1, ACSS1, ACTBL2, ACTG1, ACVR2B, ADAM11, ADAM23,
ADAMTS1, ADAMTS15, ADAP2, ADCY1, ADCYAP1R1, ADGRG2, ADGRL1, ADGRV1, ADIPOR2, ADNP, ADNP2, ADRM1, AEN, AFF2, AFF3, AFG3L2, AFMID, AGAP1, AGGF1, AGO2, AGPAT5, AHCY, AIFM1, AIMP1, AIMP2,
AK3, AK4, AKAP1, AKAP17A, ALDH18A1, ALDH1A2, ALDH1A3, ALDH1L2, ALDOC, ALG1, ALG3, ALG8, ALKBH5, ALPL, AMER1, AMIGO2, ANAPC5, ANKH, ANKRD13B, ANKRD26, ANKRD44, ANKRD6, ANKS6, ANO6, ANOS1,
ANP32B, APCDD1, APOLD1, APOO, ARC, AREG, ARFGAP1, ARFGEF2, ARFGEF3, ARFIP2, ARG2, ARHGAP17, ARHGAP21, ARHGAP22, ARHGAP39, ARHGAP4, ARHGAP44, ARHGAP8, ARHGDIA, ARHGEF10, ARHGEF6, ARID3B, ARL10, ARL17B, ARL2,
ARL4C, ARL4D, ARL5B, ARMC1, ARRDC2, ASAP1, ASDURF, ASIC1, ASNS, ASPNAT, ASTN2, ASXL3, ATAD3B, ATF3, ATF4, ATF6, ATIC, ATP11A, ATP11C, ATP13A1, ATP1B1, ATP1B2, ATP1B3, ATP2B1, ATP5F1A,
ATP6AP1, ATP6V1C1, ATP6V1H, ATP9A, ATXN2L, AUP1, AURKA, AURKB, AVPI1, B3GNT5, B4GALNT4, B4GALT1, B4GALT2, B4GALT5, B4GALT6, B9D1, BAMBI, BARHL2, BARX1, BASP1, BAX, BCAP31, BCAS1, BCAT1, BCKDK,
BCL6B, BCL7A, BCLAF3, BCR, BEND4, BEND7, BEST1, BHLHE40, BIK, BIN1, BIRC5, BLMH, BLTP2, BLTP3A, BMAL2, BMP2, BMP7, BMS1, BOLA2-SMG1P6, BOP1, BPNT2, BTF3L4, BTG2, BTN3A3, BYSL,
BZW2, C10orf88, C11orf24, C11orf96, C12orf56, C14orf119, C17orf58, C1orf198, C1orf21, C1QBP, C2CD2, C3orf80, C8orf33, C9orf72, CA12, CA2, CA8, CABLES1, CACNB4, CACYBP, CALCB, CAMK2N1, CARD10, CARNMT1, CASKIN1,
CASP9, CBARP, CCBE1, CCDC137, CCDC3, CCDC47, CCDC88C, CCN2, CCNC, CCND1, CCND2, CCNG1, CCNH, CCNY, CCNYL1, CCT2, CCT3, CCT5, CCT8, CD2BP2, CD302, CD40, CD55, CD9, CDC14A,
CDC27, CDC42EP1, CDC6, CDCA3, CDH4, CDHR1, CDKL5, CDR2, CDR2L, CDX2, CDYL2, CEBPA, CEBPB, CEBPD, CEBPG, CELSR2, CENPU, CENPV, CENPW, CEP192, CEP250, CER1, CERK, CERS1, CERS6,
CFAP300, CGN, CHCHD7, CHD1, CHMP1B, CHPT1, CHRAC1, CHRNA9, CHST10, CHST11, CHSY1, CISD2, CITED1, CKAP4, CKB, CLN3, CLUH, CMBL, CMIP, CMTM8, CNDP2, CNKSR2, CNOT7, CNTFR, CNTNAP2,
COA7, COASY, COCH, COG7, COL25A1, COL2A1, COL6A1, COL6A2, COLEC12, COPB2, COPRS, COPS7A, COQ7, COTL1, COX11, CPEB2, CPLX1, CPSF1, CPSF6, CREBL2, CREM, CRISPLD1, CRTAP, CRY1, CSGALNACT2,
CSRNP1, CSRP2, CST3, CSTF1, CTDNEP1, CTNNBL1, CTPS1, CTSB, CTSC, CTSL, CTSV, CTSZ, CUL4A, CXCL12, CXCL8, CXXC5, CYB5D1, CYCS, CYFIP2, CYP51A1, CYP7B1, CYRIB, DAAM2, DARS2, DAZAP2,
DCAF16, DCTN5, DCUN1D2, DCXR, DDX10, DDX18, DDX27, DDX3X, DDX47, DDX5, DDX52, DDX56, DECR2, DENND5A, DENND5B, DEPP1, DERL1, DERL2, DGKE, DHFR, DHRS3, DHRS7B, DHTKD1, DHX33, DHX8,
DKC1, DLC1, DLGAP3, DLL3, DLX2, DMD, DNAJA1, DNAJA3, DNAJB1, DNAJB11, DNAJB9, DNAJC10, DNAJC5, DNAJC7, DNM1L, DNMT3A, DNMT3B, DOC2A, DOC2B, DOCK9, DPH3, DPH5, DPM1, DRAM1, DRAM2,
DRG2, DSCC1, DSN1, DSTN, DUS1L, DUS3L, DUSP12, DUSP14, DUSP15, DUSP16, DUSP22, DUSP3, DUSP4, DUSP5, DUSP8, DUSP9, DVL1, DYM, DYRK2, DYRK4, E2F1, E2F5, E2F6, EARS2, EBF2,
EBF3, EBF4, ECH1, EDA2R, EDEM1, EEF1A2, EEF1AKMT4, EEF1D, EEF2K, EFHD1, EFNA5, EFNB2, EFTUD2, EGLN3, EI24, EIF1, EIF1AX, EIF1B, EIF2AK2, EIF2D, EIF2S2, EIF2S3, EIF3B, EIF3C, EIF3D,
EIF3E, EIF3H, EIF4A1, EIF4A3, EIF4B, EIF4EBP1, EIF5AL1, ELAC2, ELL2, ELMO2, ELOVL2, ELOVL4, ELOVL5, ELP2, EMB, EMC2, EMD, EMILIN2, EMILIN3, EN2, ENPP1, ENPP2, ENTPD6, ENTR1, ENY2,
EOLA1, EOLA2, EPB41L1, EPB41L3, EPB41L4B, EPHA2, EPHA7, EPN2, EPOP, ERAL1, ERAP1, ERC2, ERGIC3, ERH, ERICH1, ERO1B, ERVMER34-1, ESPL1, ETF1, ETFRF1, EXOSC4, EXOSC5, EXOSC9, EXT1, EYA1,
EYA2, F2R, FABP5, FAM110B, FAM167A, FAM169A, FAM171A2, FAM174A, FAM184A, FAM216A, FAM217B, FAM234B, FAM3C, FAM43A, FAM89A, FAM91A1, FAR2, FARSA, FASN, FAXC, FBLN1, FBLN7, FBXL19, FBXO25, FBXO33,
FCHO2, FDFT1, FGD1, FGF13, FGFR1OP2, FGFR4, FHAD1, FITM2, FJX1, FKBP4, FLII, FLNA, FMN2, FMNL3, FMR1, FNDC10, FNDC8, FNTA, FOS, FOSB, FOSL1, FOSL2, FOXC1, FOXC2, FOXD3,
FOXE1, FOXI3, FOXK1, FOXK2, FOXL2NB, FOXM1, FOXO3B, FOXQ1, FOXRED2, FTSJ3, FUCA2, FUNDC2, FXR2, FZD10, FZD5, FZD8, G3BP1, G6PC3, GABARAPL1, GABRQ, GADD45B, GALK1, GALNT1, GALNT10, GALNT6,
GALP, GAPDH, GAREM2, GAS7, GATA2, GATA4, GATA5, GATC, GBGT1, GCNT1, GCNT2, GDE1, GDF7, GDNF, GFM1, GFM2, GFPT1, GFPT2, GGA2, GGH, GID4, GID8, GINS1, GIT1, GJA1,
GJA3, GJA5, GJB2, GJB7, GJD3, GK, GK5, GLCCI1, GLO1, GMEB2, GMNN, GMPR, GMPS, GNA13, GNAL, GNAS, GNAZ, GNB4, GNL3, GNPNAT1, GOLM1, GOSR1, GOT2, GPAT3, GPC3,
GPC4, GPR153, GPR176, GPR63, GPRC5A, GPRC5B, GPRIN3, GPS1, GRAMD1A, GRID1, GRINA, GRK3, GRPEL1, GRPEL2, GSPT1, GSR, GSTM4, GTF2H2, GTF2H3, GTF3A, GTF3C1, GTPBP4, GUSB, GYG1, GYG2,
GYPC, GZF1, HAND1, HAUS1, HAUS7, HDDC2, HDGFL3, HDHD5, HEATR3, HECA, HELB, HELZ2, HERPUD1, HEXB, HEY1, HHEX, HHIP, HIP1, HLA-DOA, HM13, HMGA1, HMGA2, HMGB3, HMX3, HNRNPA3,
HNRNPF, HOMER1, HOOK2, HOOK3, HOXA13, HOXA5, HOXB2, HOXB3, HOXB9, HOXC13, HOXC4, HOXC9, HOXD13, HPRT1, HRK, HS3ST3A1, HS3ST3B1, HS6ST2, HSF2, HSP90AA1, HSP90AB1, HSP90B1, HSPA12A, HSPA2, HSPA4L,
HSPA8, HSPA9, HSPD1, HTATSF1, HTRA2, HTRA3, HYAL2, IARS2, IBTK, ID1, ID2, ID3, ID4, IDH3G, IDI1, IER2, IER3IP1, IFFO2, IFNGR1, IFNLR1, IGDCC4, IGF2BP1, IGFBP2, IGFBP3, IGFBPL1,
IKBIP, IL12A, IL17RB, IL5, IMP4, IMPA1, IMPACT, IMPDH2, INHBA, INSIG1, INSM1, INTS2, IPO5, IPO8, IQGAP2, IRAK1, IRF2BPL, IRS2, ISCA1, ISL2, ISYNA1, ITCH, ITGA4, ITGA9, ITPR1,
ITPR3, ITPRIPL1, ITPRIPL2, JCAD, JDP2, JMJD6, JMY, JPH1, JUND, KAT2A, KAZN, KBTBD11, KBTBD8, KCNG1, KCNG3, KCNJ11, KCNJ12, KCNJ4, KCNJ8, KCTD15, KDM1A, KDM1B, KDM7A, KDSR, KIF16B,
KIF17, KIF20B, KIF5B, KIZ, KLC3, KLF15, KLF4, KLF9, KLHL15, KLHL29, KLK6, KLK8, KLRG1, KNOP1, KPNA2, KPNA5, KPNB1, KRR1, KSR1, L3HYPDH, LAMA1, LARP1B, LARP4, LARS1, LATS2,
LAYN, LCNL1, LDHA, LDHD, LETMD1, LGALS12, LGALS3BP, LGI2, LHFPL2, LIMCH1, LIMD2, LIN28B, LINGO1, LITAF, LLPH, LMAN1, LOC102724023, LOC102724428, LOC102724560, LOC112694756, LONRF1, LONRF2, LONRF3, LPAR3, LPAR6,
LPCAT1, LPCAT3, LPGAT1, LPIN2, LRFN1, LRIG1, LRIG3, LRP11, LRP12, LRP2, LRP6, LRRC14, LRRC59, LRRC61, LSM11, LSM12, LTAP1, LTBR, LY6E, LY6K, LYAR, LYN, LYPLA1, LYRM1, MACIR,
MACO1, MACROH2A1, MAF1, MAFA, MAFB, MAFF, MAFK, MAGOHB, MALT1, MAML3, MAN2A1, MANBAL, MANF, MAP2K4, MAP3K15, MAP7, MAP7D2, MAP7D3, MAPK1IP1L, MAPK6, MAPKAPK3, MAPRE1, MAPT, MARS1, MARS2,
MASTL, MAT2A, MATK, MBOAT2, MBTPS2, MCC, MCCC2, MCF2L, MCM3, MCM3AP, MCM4, MCPH1, MCRS1, MCTS2, MDH2, MDM2, MECP2, MED12L, MED24, MEIOC, MEIS2, MEOX1, MERTK, METRNL, METTL21A,
METTL2A, METTL9, MFAP3L, MFHAS1, MICU3, MID1IP1, MIMS2, MINDY2, MIS12, MIURF, MKX, MLF2, MMD, MMGT1, MMP15, MMP17, MOB4, MOCOS, MOCS3, MOGAT3, MPDU1, MPP3, MPP7, MPPED1, MPRIP,
MPST, MPZL1, MRAS, MRC2, MRGBP, MRPL10, MRPL13, MRPL19, MRPL20, MRPL23, MRPL41, MRPL42, MRPL45, MRPS16, MRPS27, MRPS30, MRPS35, MRPS7, MRS2, MRTO4, MSI1, MSI2, MSX2, MTARC1, MTBP,
MTCL1, MTDH, MTFR1, MTG2, MTHFD1, MTHFD1L, MTHFD2, MTMR4, MTMR9, MTNR1A, MTR, MTSS2, MUSK, MYADM, MYBBP1A, MYBL2, MYC, MYCBP2, MYCL, MYH10, MYL12B, MYLIP, MYO10, MYO1D, MYO6,
MYOM2, MYORG, NAA20, NAA50, NAB1, NAF1, NALF2, NAMPT, NANP, NANS, NAP1L1, NAPG, NARS1, NAT8, NAV1, NAXE, NCBP2, NCOA3, NCOA6, NDEL1, NDFIP2, NDRG1, NDRG2, NDRG3, NDUFAB1,
NDUFV2, NECAB1, NECAB2, NECAB3, NECTIN1, NECTIN3, NEDD4L, NEDD9, NELFCD, NF1, NFATC1, NFATC2, NFATC2IP, NFE2L3, NFIL3, NHERF1, NHSL1, NHSL2, NINL, NKD1, NKX1-2, NKX2-4, NKX2-5, NLE1, NLGN2,
NMU, NOB1, NOC2L, NOP16, NOP58, NPAS1, NPEPPS, NPIPB11, NPIPB3, NPLOC4, NPM1, NPPC, NPR2, NPTX1, NPTX2, NR4A1, NR4A2, NR4A3, NRAS, NRCAM, NRG2, NRP2, NRTN, NSA2, NSDHL,
NSRP1, NSUN2, NT5C3B, NTAQ1, NTN1, NUAK1, NUDT11, NUDT19, NUDT3, NUDT4, NUP58, NUP85, NUP88, NUP98, NUS1, NXT1, OCRL, OGFOD1, OGFR, OGFRL1, OLIG2, ONECUT2, ORAI1, OSBP2, OSBPL2,
OTUD1, OXA1L, OXR1, P2RX5, P2RY1, P3H3, P3H4, P4HA1, PABIR2, PADI3, PAICS, PAK1IP1, PALD1, PAMR1, PAPSS2, PARD6G, PARP1, PARVB, PBX2, PCBP2, PCCA, PCDH10, PCDHB11, PCDHB16, PCGF2,
PCID2, PCIF1, PCK1, PCMTD2, PCNT, PCSK1, PCYT1B, PDE10A, PDE4D, PDE7A, PDE8A, PDE8B, PDHA1, PDIA3, PDIA4, PDK3, PDK4, PDLIM4, PDPN, PDSS1, PDXP, PDZRN3, PEDS1, PER1, PER2,
PEX2, PEX5, PFAS, PFKFB3, PGAM5, PGRMC2, PHB1, PHB2, PHC1, PHF6, PHKA1, PHKA2, PIEZO2, PIGH, PIGU, PIGW, PIM3, PINX1, PITPNC1, PJA1, PKDCC, PKIB, PKMYT1, PKN2, PKNOX2,
PLAT, PLCD3, PLCG1, PLCXD1, PLD6, PLEKHA6, PLEKHH3, PLEKHO1, PLK1, PLPP2, PLPP3, PLXND1, PMAIP1, PMEPA1, PNMA8B, PNPLA3, PNPT1, PODXL2, POFUT1, POLA1, POLDIP2, POLE2, POLR1D, POLR3D, POLR3E,
POLR3F, POLR3G, POLR3K, POMK, POPDC1, POPDC3, POU4F1, POU6F1, PPAN-P2RY11, PPEF1, PPIL1, PPM1E, PPM1K, PPM1L, PPP1CC, PPP1R1A, PPP1R2, PPP1R3B, PPP1R3D, PPP2R2C, PPP3CA, PPP4R1, PPTC7, PRAME, PRDM6,
PRDX2, PRDX4, PRELID2, PRELID3B, PREX1, PRKAG1, PRKAR1A, PRKAR2A, PRKDC, PRMT2IP, PRNP, PROCR, PRPF6, PRPS1L1, PRPSAP2, PRR13, PRR5, PRR7, PSAT1, PSMA3, PSMA4, PSMC1, PSMC4, PSMD1, PSMD11,
PSMD12, PSMD3, PSMD7, PSME3, PSTPIP2, PTBP1, PTCD2, PTDSS2, PTGDS, PTGER2, PTGER4, PTK2, PTP4A3, PTPN1, PTPRG, PTPRM, PTRH2, PUDP, PUF60, PUS7, PUS7L, PWP1, PXMP2, PYCR1, PYROXD1,
QPRT, QRSL1, QTRT2, R3HDM2, RAB11FIP4, RAB12, RAB18, RAB1A, RAB22A, RAB2A, RAB31, RAB3B, RAB3IP, RABEP1, RAD21, RAD51C, RAI1, RALGPS2, RANGRF, RAP1B, RAP2A, RARA, RARB, RARG, RASD1,
RASGEF1A, RASL10B, RASL11A, RBBP4, RBFA, RBM12, RBM15B, RBM24, RBM38, RBM39, RBM47, RBMS1, RBMX, RBMX2, RBPMS2, RCC2, RCL1, RDH10, RDH11, REEP2, REPS1, RFK, RFLNB, RGS16, RGS19,
RGS2, RHBDD1, RHBDF2, RHBDL3, RHNO1, RHOB, RHOBTB1, RHOBTB3, RHOQ, RIMKLB, RIMS4, RIN3, RIOK3, RIPK2, RNASE12, RNASE7, RNASEH1, RNASEH2A, RND2, RNF114, RNF125, RNF138, RNF150, RNF157, RNF213,
RNF40, RNF6, RNFT1, RNMT, RNPS1, ROBO1, RORA, RPAP3, RPF1, RPIA, RPL19, RPL21, RPL23, RPL23A, RPL26, RPL4, RPL7, RPL7L1, RPN2, RPRD1A, RPS15A, RPS6KA3, RPUSD1, RPUSD4, RRBP1,
RRP15, RRS1, RSL24D1, RTCB, RTF2, RTL8A, RTN4RL2, RUNX3, RUSF1, RUVBL1, RXYLT1, S1PR2, S1PR3, SACK1H, SACS, SALL1, SAMD1, SAMD4A, SAMD4B, SAR1B, SARS1, SCAMP1, SCAND1, SCARB1, SCARF2,
SCD, SCGB1D1, SCML2, SCO1, SCPEP1, SCRIB, SCUBE1, SDCBP, SDK2, SEC61A1, SEC63, SEH1L, SELENOI, SELENOP, SEMA6A, SEMA6B, SENP2, SEPHS2, SEPTIN11, SEPTIN5, SERBP1, SERINC3, SERINC5, SERP1, SERPINF1,
SESN2, SEZ6L2, SFRP1, SFT2D2, SFXN1, SGK1, SGK3, SGPP2, SGTB, SH2B3, SH3BGRL2, SH3KBP1, SH3PXD2B, SH3RF3, SHANK2, SHISA2, SHISAL1, SHMT1, SHMT2, SIGIRR, SIGMAR1, SINHCAF, SIPA1L2, SIX2, SKA1,
SKA2, SKAP2, SKIC3, SLAIN1, SLC10A4, SLC11A2, SLC16A1, SLC16A11, SLC16A2, SLC18B1, SLC19A2, SLC1A3, SLC1A5, SLC25A10, SLC25A13, SLC25A17, SLC25A21, SLC25A33, SLC25A39, SLC25A6, SLC27A4, SLC29A1, SLC2A3, SLC2A6, SLC35E3,
SLC35E4, SLC35F1, SLC35G2, SLC38A1, SLC39A10, SLC39A14, SLC39A6, SLC46A1, SLC47A1, SLC52A2, SLC5A5, SLC5A6, SLC61A1, SLC6A15, SLC6A8, SLC7A1, SLC7A2, SLC7A5, SLC7A6, SLC8A1, SLC9A7, SLCO4A1, SLCO5A1, SLFN11, SMAD2,
SMAD4, SMAD5, SMAGP, SMARCE1, SMCHD1, SMIM26, SMIM29, SMOC1, SMTNL2, SNAI1, SNAP47, SND1, SNRNP40, SNRPB2, SNRPD2, SNTB2, SNX2, SNX5, SOAT1, SOCS2, SORBS1, SORD, SOWAHA, SOWAHC, SOX17,
SOX18, SOX7, SP2, SP8, SPAG4, SPAST, SPATA13, SPATA16, SPATA2, SPECC1, SPICE1, SPOCK1, SPRED1, SPRY1, SPRY2, SPSB4, SPTBN2, SPTLC2, SRC, SRCIN1, SREBF1, SRGAP1, SRI, SRP19, SRPK1,
SRRM3, SRSF12, SRSF6, SS18, SSBP1, SSH1, SSR1, SSR2, SSR3, SSR4, ST3GAL1, ST6GAL1, STAP1, STARD7, STAU1, STC2, STEAP3, STIM1, STK24, STK26, STK38L, STRADB, STS, STX16, STX6,
SULF1, SULT2A1, SUZ12, SYAP1, SYCP2, SYNGR2, SYS1, SYT16, TAC1, TACO1, TADA2A, TAF4B, TAF9, TAFA5, TAL1, TANC2, TANGO6, TARBP1, TARS1, TATDN3, TBC1D1, TBC1D16, TBC1D30, TBC1D31, TBC1D4,
TBCA, TBKBP1, TBL3, TCEA1, TCF24, TCF7, TCF7L2, TCFL5, TCIM, TCP1, TDG, TDRP, TENM1, TENT4A, TENT5A, TERF1, TERT, TESC, TESMIN, TET1, TFAP2C, TFAP4, TFCP2L1, TFRC, TGFBR1,
TGIF2, THAP4, THAP7, THEM4, THEM6, THOP1, TIGAR, TIGD5, TIMM23, TIMMDC1, TIMP1, TKTL1, TLCD1, TLE3, TLK2, TLX1, TM9SF2, TM9SF3, TM9SF4, TMBIM6, TMED2, TMED3, TMED5, TMED7, TMEM100,
TMEM106C, TMEM132B, TMEM158, TMEM167A, TMEM168, TMEM170A, TMEM170B, TMEM185A, TMEM185B, TMEM192, TMEM200C, TMEM209, TMEM248, TMEM263, TMEM33, TMEM41A, TMEM41B, TMEM70, TMEM72, TMEM97, TMEM98, TMLHE, TMOD1, TMTC4, TMX1,
TNFAIP1, TNFAIP3, TNFRSF10A, TNFRSF10B, TNFRSF19, TNFSF9, TNKS, TNNC1, TNNI3, TNPO1, TOB1, TOMM20, TOMM34, TOP1MT, TOX2, TP53RK, TP53TG3F, TPD52L1, TPD52L2, TPI1, TPM4, TRAF4, TRAM1, TRAP1, TRIB1,
TRIB3, TRIM11, TRIM25, TRIM47, TRIM6-TRIM34, TRIM65, TRIM71, TRIT1, TRPC4AP, TSLIG3A, TSNAX, TSPAN11, TSPAN18, TSPAN9, TSPYL2, TSTD1, TTC19, TTC39A, TTLL12, TUB, TUBA1B, TUBB2B, TUBB6, TUFM, TUSC3,
TWNK, TWSG1, TXNDC15, TXNL4A, TYMS, TYSND1, TYW2, UAP1, UBA2, UBAC2, UBB, UBE2D1, UBE2J1, UBE2Q1, UBE2V1, UBE2V2, UBFD1, UBIAD1, UBL4A, UBQLN1, UBTD1, UCHL5, UCK2, UCKL1, ULK2,
UNC5B, UNK, UQCRC2, USH1C, USO1, USP12, USP13, USP14, USP2, USP22, USP36, USP48, UTF1, UTP15, UTP18, UTP6, VAMP2, VAPA, VAPB, VASH1, VBP1, VCX, VDAC3, VEGFA, VILL,
VKORC1, VKORC1L1, VLDLR, VMA21, VMP1, VPS37A, VRK1, VSIG2, WAC, WASF3, WBP11, WDR3, WDR41, WDR77, WIPF1, WNT3A, WNT5A, WSCD1, WT1, WWC2, WWTR1, XBP1, XPO5, XPO6, XPOT,
XPR1, XRN2, XTBD1, YARS1, YARS2, YBEY, YBX3, YDJC, YEATS4, YES1, YME1L1, YPEL2, YRDC, YTHDF1, YY2, ZBED1, ZBTB44, ZC3H12A, ZCCHC12, ZCCHC2, ZCCHC9, ZDBF2, ZDHHC2, ZDHHC9, ZFAND5,
ZFP36L1, ZFP36L2, ZFP64, ZFX, ZIC2, ZIC3, ZIC5, ZIK1, ZKSCAN2, ZMAT3, ZMPSTE24, ZNF207, ZNF236, ZNF24, ZNF275, ZNF280C, ZNF296, ZNF300, ZNF331, ZNF37A, ZNF385B, ZNF423, ZNF469, ZNF488, ZNF514,
ZNF532, ZNF559, ZNF649, ZNF677, ZNF689, ZNF711, ZNF793, ZNF8, ZNFX1, ZP3
